# H3K27Ac Y537S Er Thz1 GSE106552 1

Organism: Homo sapiens
Source: Enrichr library RNAseq Automatic GEO Signatures Human
Set type: genes differentially expressed between conditions of a GEO RNA-seq study

Up-regulated or higher (250):
AC026348.1, AC090094.1, AC240274.1, AC255361.1, ACBD7, ACKR2, AGPAT5, AL109923.1, AL135787.1, ALKBH8, ANKRD17, ARHGAP21, ARHGAP26, ARL13B, ARL2-SNX15, ASB3, ASPM, ATP8A1, ATR, BMS1P15, BNIP3P11, BTBD8, BTF3L4P2, C2, C9orf72,
CABCOCO1, CAPRIN2, CASP10, CASP8, CASS4, CATSPERB, CCAR1, CCDC14, CCDC186, CCNL1, CCSER1, CD163, CD2AP, CD3G, CDC27P1, CDRT4, CENPE, CEP112, CEP152, CEP290, CEP295, CEP44, CEP83, CGNL1, CH17-258A22.4,
CHD1, COL17A1, COL21A1, CSPG4P12, CTB-50E14.5, CTD-2116N17.1, CTD-3092A11.1, DDI2, DMTF1, DNA2, DRC9, DSC2, DUXAP8, EFCAB13, EFCAB3, EIF3CL, ELAPOR2, EML6, EPHA7, ERBB4, ETNK1, EXOC6, FAM120C, FAN1, FBP2,
FBXL13, FCGR1A, FLRT3, FMO5, FRG1CP, FSIP2, FSTL4, GABPA, GALNT4, GARNL3, GFPT1, GHR, GLCCI1, GLUD2, GOLGA4, GOLGA6L10, GOLGA6L22, GOLGB1, GOLT1B, GPHRA, GUSBP1, HEATR5B, HMGN2P3, HTN1, INTU,
IZUMO1, JADE3, KBTBD7, KCNE4, KCNMB1, KIF18A, KIF20B, KIF23, KIF27, KPNA5, LOC102724594, LRIG2, LRP4, LRRFIP1, LSM12P1, MAB21L3, MACC1, MAP2K4P1, MARK1, MISFA, MOSMO, MPDZ, MRE11, MSANTD3-TMEFF1, MTBP,
MYO6, NAMPTP1, NAV1, NBPF14, NBPF2P, NCAM2, NCK1, NECAB1, NEDD4, NHS, NIPSNAP3B, NOVA1, NPB, NUDT4B, NUDT4P2, ODR4, ORC4, PAFAH2, PAN3, PAXBP1, PCDHAC2, PFN1P6, PGM5P2, PKD2, PLCB4,
PLEKHA5, PLSCR4, PNISR, POLA1, POU5F2, PRPF39, RAB27A, RAB40A, RASA4CP, RB1, RB1CC1, RBM25, RBM26, RBM27, REL, RGPD6, RHOQP1, RICTOR, RIF1, RP11-1277A3.2, RP11-157G21.2, RP11-188C12.2, RP11-305M3.2, RP11-343C2.9, RP11-347C12.1,
RP11-488L18.4, RP11-514P8.7, RP11-619A10.1, RP4-539M6.19, RPGR, SETD2, SHTN1, SKIDA1, SLC16A7, SLC17A7, SLC25A45, SLC39A10, SLC6A14, SLTM, SMC3, SMG1P5, SREK1, SRSF11, STARD8, STC1, STXBP4, SYNJ2, TAB3, TATDN2P2, TBC1D32,
TCAF2P1, TCERG1, TDRD12, TENT2, THOC2, TLCD4-RWDD3, TMF1, TPR, TRPM6, TSSK3, TTBK2, TUT4, U2SURP, UBE3D, UGT3A1, UPF2, USP6, WASHC2A, WDHD1, WDR89, YTHDC2, ZBTB11, ZBTB26, ZBTB45P1, ZDHHC1,
ZDHHC17, ZFC3H1, ZIC5, ZMYM1, ZMYND12, ZNF117, ZNF121, ZNF146, ZNF181, ZNF182, ZNF248, ZNF252P, ZNF326, ZNF432, ZNF461, ZNF518A, ZNF587, ZNF638, ZNF658B, ZNF711, ZNF773, ZNF83, ZNF850, ZNF99, ZNG1A

Down-regulated or lower (250):
AC004556.1, ACBD4, ADAP1, ADISSP, ADRM1, AGRN, AIMP2, AL021546.6, AL136097.1, AP5Z1, ARC, ARHGDIA, ARPC1B, ATAD3A, ATG4D, ATP6V0C, BCAR1, BCKDHA, BCL3, BFSP1, BOLA1, BOLA3, BOP1, BRAT1, BTBD2,
C1orf122, CARD19, CDC34, CDT1, CEMP1, CFAP410, CHKB-CPT1B, CHPF, CLPP, CRB3, CRIP2, CST3, CTBP1, CYBA, DAPK3, DCXR, DDX54, DECR2, DGCR6L, DGKQ, DGKZ, DMPK, DPF3, DPM3, ECI1,
EFHD2, EGFL7, EGLN2, EIF3FP3, EMC10, ENDOV, ESRRA, ESS2, EXOSC4, FAAP100, FAM174B, FAM174C, FASTK, FBXW5, FDX2, FDXR, FGFRL1, FKBP8, FLYWCH1, FZD2, FZD8, GALK1, GAS2L1, GATD3, GCSHP5,
GET4, GIPC1, GNA11, GPAA1, GPER1, GTPBP6, GUK1, H2BC19P, H3P16, HBA1, HOXC11, HPCAL1, HPS6, HSPBP1, ID1, ID3, IER2, IGSF8, IMP3, INTS15, JAG2, JOSD2, JUNB, KEAP1, KREMEN2,
LDOC1, LRFN4, LRRC75A, LRWD1, LTBP4, MAP2K2, MAP3K11, MAPK8IP1, MARCHF2, MATK, MBD3, MBOAT7, MED16, METRN, METRNL, MISP, MLST8, MMP24OS, MNX1, MOSPD3, MRPL4, MRPL52, MRPL53, MRPS12, MTLN,
MVD, MXD4, MYPOP, MZT2A, NABP2, NCS1, NDUFAF3, NDUFS7, NDUFS8, NELFB, NR1H2, NSMF, NSUN5, NUBP2, NUDT14, NUTM2D, NXPH4, OVCA2, OXLD1, PAM16, PCDHB15, PDLIM2, PEMT, PFKL, PGAP6,
PIGQ, PIN1, PITPNM1, PITX1, PLD3, PLEKHJ1, PMS2P5, PNPLA6, POC1B-GALNT4, POLD1, POLR2E, POLR2L, POLRMTP1, PPDPF, PPP1R14BP3, PRRT3, PWWP2B, PYCARD, PYCR3, RAB11B, RASD1, RASSF7, RBM38, RGS19, RHOD,
RNASEH2C, RNF103-CHMP3, RNH1, ROMO1, RP11-295K3.1, RP11-34P13.15, RP11-762I7.5, RPL18A, RPS15, RPS28, RPS2P46, RPS2P5, RPS6KA4, RPUSD1, SCAF1, SCAMP4, SELENOH, SERTAD1, SH3GL1, SHARPIN, SIVA1, SLC16A3, SLC25A22, SLC25A6, SLC2A4RG,
SLC33A2, SLC39A4, SLC52A2, SLC67A1, SLX9, SMIM29, SNX21, SOX12, SPATA2L, SPNS1, SREBF1, STK40, TBL3, TELO2, THAP7, TMEM121, TMEM132A, TMEM147, TMEM187, TMEM191A, TMEM191C, TMEM250, TMEM256, TMEM270, TP53I13,
TPRN, TRIP6, TRMT61A, TSPO, TSR3, TST, TUBB3, UBAC1, UBALD1, UBXN6, ULK1, VASN, VPS37B, VPS51, VWA1, XYLT2, YIPF2, ZBTB45P2, ZDHHC12, ZDHHC8, ZNF296, ZNF668, ZNF768, ZNHIT2, ZNRD2

Study: GSE106552
